Organism: Homo sapiens
Source: Enrichr library LINCS L1000 Chem Pert Consensus Sigs
Set type: genes differentially expressed after treatment with a drug or compound
Resource: https://maayanlab.cloud/sigcom-lincs/#/Download

Up-regulated or higher (243):
CENPB, AMIGO2, ACTN1, ATP5MF, FASTK, DEFA4, ARL6IP5, STK25, RGS4, P4HTM, VCL, HOXB13, AMPD3, CKB, FKBP1B, HDAC1, TSPAN8, QPCT, CTSH, GLG1, NOP56, LSM5, CSF2RB, SNCA, ACTB,
UBE2M, RFC2, PRKAR2B, ADAP1, TRIB2, MAVS, ALOX5, FYB1, CEBPZ, IGFBP5, LYN, RRBP1, COLEC12, GNA11, SRC, TXNIP, PCP4, UQCR10, TPM1, NRCAM, POU2AF1, CHST2, HSPB1, OXA1L, BEX1,
ARL2, RAB5C, TGFB1, AOC1, PDE9A, MRPL12, GATA2, PTK2B, MAP3K5, KCNN4, GASK1B, PROM1, BPI, NRGN, ALOX5AP, ENO2, C2CD2, CLDN3, CYBA, GALNT11, ID2, HS2ST1, CASP10, ALDH1A2, EPCAM,
PCDH9, PLK2, GSN, ZBTB38, PLAT, FAM3C, PRUNE2, SMARCA4, NME3, ITGAM, NEFM, TNFRSF17, OLFM4, MYH10, DLC1, RHOBTB3, AP1S1, REG1A, MEF2C, PLOD2, IRS1, PFN1, RAB40B, DNAJA3, MAP7,
TCN1, XPNPEP1, SLC35A3, POLR2L, GUCY1B1, AKAP8L, CDC25B, REXO2, ITGAE, LCN2, SAMSN1, CDC20, CYP1B1, MYO6, FA2H, PITX1, EIF3B, SEMA4D, EFNB2, TBL1X, MXRA7, DACH1, NID2, RARRES1, ID1,
CPB1, CHI3L1, LAMC1, ABL1, PIP5K1B, MYRF, METRN, CARMIL1, NMT1, CCNA1, ATP5ME, PRMT1, S100A8, SEM1, LSR, SLC3A1, CRISP3, ABCF1, COCH, PENK, MLXIP, BASP1, FUCA1, ACO2, S100A6,
PFKM, S100A9, SLC37A4, NPLOC4, TFAM, DDX39A, REG3A, TSPAN1, STK26, PCNA, LTF, HP, ALDH1A1, ISL1, ENC1, ASRGL1, SMAD7, HES1, JAG2, AGR2, SPP1, GTF2I, CD38, CLDN4, LAMB1,
VPREB3, TENT5C, SSBP2, KLK11, CHST12, CHST15, IL13RA2, PRKCD, COL6A2, ATP8A1, ANK3, UBE2L3, HOMER2, DUOX2, LEF1, UBE2S, PRSS3, CDA, ABHD17A, GSE1, SLC44A4, ARPP21, SOX9, SMURF2, RCC1L,
TSPYL5, TCTA, EML1, BMI1, CCR2, CCNB1, NDRG1, HEPH, PLAAT3, S100A12, PDP1, HIP1R, CHMP6, TMOD1, BUD23, WASL, NME4, NR2F1, CSGALNACT1, ITPR3, MCM6, GPI, FOXG1, CD27, PMEPA1,
TIMM22, TUBA4A, SLC25A14, PLBD1, PRG2, NPY, LUM, GABRP, MBP, AREL1, DMTF1, BMP4, STUB1, TRAPPC3, CEACAM8, MMP9, PDPK1, P2RX5

Down-regulated or lower (248):
ISG20, TCEAL9, DUSP3, TSPYL2, LPXN, MAP3K7CL, RTN1, DSG1, CXCL2, SCGB2A2, TSC22D1, IFI27, ADIPOQ, RCBTB2, FABP7, SLC39A6, SCNN1A, ACOT9, IRS2, APOLD1, NR4A2, BIRC2, DDIT4, SGK1, TMEM100,
FZD10, OSBPL11, MCUR1, SPRR3, ALCAM, EIF1AY, NPIPB3, TPBG, FAM107A, MCCC1, PMAIP1, LMNA, CXCL13, ABLIM1, S100A7, RPS4Y1, FBXL12, DNAJB9, LYZ, SYBU, KRT1, TOB1, MSLN, BTG3, FGFR1,
ADGRG2, TRIB3, ACKR1, C1QL1, CDKN1B, TRAM1, TP63, IGF2BP3, RPS6KA2, DYRK3, EAPP, SLC30A1, HAPLN1, CXCL8, SPRR1A, IL1RN, HMGCS2, NMI, AQP3, PIP, MCL1, MMP19, FGFR2, SELENOP, NNMT,
FABP4, CEMIP, EGFL6, PPOX, RAB32, MT1G, LPL, LAMP3, AZGP1, CRIP1, DHRS2, F13A1, ANG, ACSF2, RXYLT1, FSD1, MT1HL1, SLC43A3, FOSB, SFTPA2, STC2, PCK2, FKBP4, SPARCL1, HOXB7,
SLC38A2, VAT1, GGH, TFRC, RAP1B, CEBPD, STOM, STX2, IGFBP3, ALDOC, SPRED2, SFTPC, KRT23, RAB38, MAT2B, UBE2B, HOXB2, KLF6, NR4A1, GPM6B, MXI1, KRT14, TKTL1, ISG15, ADAM12,
GOLPH3, CEP57, PTN, PHGDH, CFD, PDLIM1, RAB21, QKI, PEA15, ETNK1, ARNT2, GATM, PRPF4, TXNDC9, SRGN, MT2A, MT1F, IFNGR1, SQSTM1, STK10, MREG, DOK5, KRT7, NLRP2, GAB2,
ACAT2, ADIRF, CD1C, TGFBI, HOPX, CSTA, EDN3, GRB7, AKR1C2, ZFPM2, MT1H, MT1E, HERPUD1, CAVIN3, FZD6, HPGD, PGC, CAV2, MT1X, CAV1, TFPI, IL1RAP, CXADR, EMP1, FOSL2,
OPN3, SCGB1D2, MAGED2, ATF3, POSTN, A2M, RBKS, COL15A1, WIF1, NTRK2, MAP2K5, AKR1C1, MAP2K6, IFIT1, CEBPB, ACD, NXT2, MPO, UGT2B28, CES1, HBB, SLC38A1, ZFAND5, CXCL12, EGLN3,
ALPL, TNS3, MACF1, PDGFC, RAB11FIP1, HECA, NAB1, CYB5A, THBD, AGTR1, CD93, SCGB1A1, ARHGEF40, CADM1, SFTPB, ANXA1, NR3C1, KIAA0753, SACS, IL1R1, CANX, KMO, PER1, CHRDL1, DCUN1D1,
TIMP3, RELB, DEPP1, TGFBR3, RGCC, VWF, ALDH3B2, LIMA1, SPRR2B, BCAT1, TBXA2R, ZYX, DAXX, NAV2, MBOAT7, MME, ITIH5, ZBTB20, BAMBI, TCEA1, SERPINA3, CYP4B1, SLC22A4

Gene set: Fenigam
